# CRCGN014_HEPG2_24H:I21

Organism: Homo sapiens
Source: Harmonizome dataset Carcinogenome Chemical Perturbation Carcinogenicity Signatures
Set type: small molecule perturbation
Association: gene-small molecule perturbation associations by differential expression of gene following small molecule perturbation
Measurement: gene expression by L1000 assay

n-nitrosopiperidine 39.8 um perturbation at 24 h in HEPG2 (Carcinogenome)

Increased expression (47):
AMDHD2 PPARG MAP7 GARRE1 UBQLN2 MAPKAPK5 HERC6 E2F2 MAMLD1 MSRA BZW2 GPER1 CIAO3 IKZF1 GATA3 STK10 NUDT9 JADE2 NR3C1 PLP1 P4HTM STAP2 DYRK3 KIFBP CGRRF1
CHN1 ABHD6 KCNK1 COPS7A ZBTB7C PEX11A MOK EPHA3 MCM3 FZD7 DOCK2 POU3F4 ABCA8 DYNLT3 LYN PRR15L GUCA2B CINP FSHR TPO TRIM6-TRIM34 ZBTB3

Decreased expression (27):
GNAS, ZNF586, LOC124907782, PCNA, HACD3, ZMIZ1, DUSP11, TUBB6, TM9SF3, FGFR4, C2CD5, CCDC86, FBXL12, KDM3A, CDC20, POLR2I, TBC1D1, SLC7A5, PRPF4, TSPAN4, DSG2, HSD17B11, DNM1L, GOLT1B, TBCB,
YME1L1, TRAP1
